Organism: Mus musculus
Source: Enrichr library HDSigDB Mouse 2021
Set type: gene signatures collected for Huntington's disease research
Resource: https://www.hdinhd.org/

Genes (258):
Pcdhga8, Lhfpl2, Gulp1, Setd1b, Dst, Mr1, Tmem87b, Med26, Pcdhga12, Zrsr2-ps1, Leprot, Tnfrsf1a, Arhgef28, Odc1, Efhc2, Tnrc18, Ldb3, Dnai1, Nrg2, Pde6b, Btbd6, Nudt15, Stim1, Ankrd34a, Tedc1,
Taf1, Vstm2b, Nsun5, Mcc, Psma6, Sox4, Pcdhga4, Rasal1, Mideas, Ubxn7, Pcdhga3, Akap5, Ctps2, Pcdhgc4, Fhit, Kank1, Lepr, Ddx3x, Antxr2, Amelx, Brf1, Bhlhe40, Pcdhgb4, Farp1, Lhx2,
Ttll10, Pacs1, Rere, Rab1b, Ppp1r9b, Gnaq, Nrxn3, Cradd, Map3k8, Traf5, Ccdc42, Heph, Fosl2, Gemin8, Rps4x, S100a6, Csnk1d, Auts2, Eif3a, Slc25a22, Lamc1, Rrs1, Htra1, Adam19, Tns3,
Stk24, Dab2ip, Trio, Nab2, Arhgef12, Sstr1, Dr1, Usp53, Arhgap22, Rbfox2, Coro7, Pcdh11x, Acvr1, Sbf2, Bach2, Rnaseh2c, Nhs, Nmt1, Nfkb2, Fer, Map2k3, Ssbp3, St3gal6, Rgs19, Esyt1,
Mrps18a, Ahnak, Pcdhgb1, Fezf2, Fam219a, Sdccag8, Gas7, Cpa2, Hras, Fxyd6, Phtf1, Ypel4, Bcl3, Lox, Intu, Fgf2, Pcdhga11, Crtac1, Zic4, Pgrmc2, Tspan14, Col9a3, Ppp2r2b, Bcan, Fgf18,
Pcdhgc3, Stk11, Lrrk1, Zic1, Axin2, Spidr, B3glct, Pwwp2b, Map3k20, Plekha2, Pcdhga9, Kdm5c, Pcdhga5, Pcdhga1, Plod1, Slc16a1, Mpzl1, Fbxo34, Ampd2, Eif1ax, Adgrb1, Myom2, Tpi1, Rgmb, Hspb7,
Meis1, Sorbs3, Rin1, Ptk2b, Tgfb3, Dmrta2, Mmachc, Msi2, Atoh8, Pcdhga2, Vasn, Klhl3, Mthfd1l, Inhbb, Plekho1, Rara, Vti1b, Hsfy2, Mnd1, Pcdhga10, Ttyh3, Tmtc4, Kcnk15, Erbb2, Abcc2,
Cdh24, Igf1r, Kdm5d, Acta2, Gpc6, Tube1, Pfkl, Plekhh3, Prkx, Maml1, Sptbn1, Xylt1, Slc25a38, Pcdhgb5, Scn4b, Nbeal2, Osbpl1a, Dusp15, Lysmd2, Slc18b1, Myof, Ddx3y, Astn2, Cox7a1, Pcdhgb2,
Mus81, Fkbp5, Rora, Pcdhgb7, Klf6, Ssbp4, Smurf2, Hapln2, Ntng2, Ybx2, Kcnj11, Arvcf, Pde7b, Myo1d, Rinl, Maz, Afap1, Ssbp1, Fas, Kirrel3, Ninj2, Atad2, Dazl, Zfx, Dysf,
Ier5, Pcdhgc5, Skida1, Tmsb4x, Nek6, Xylt2, Abcf1, Fam229b, Pcdhgb6, Tubb3, Pcdhga7, Xk, Cacnb2, Gga2, Col16a1, Isg20l2, Vps26c, Slc27a1, Spock2, Bcor, Adcy9, Frmd4a, Dnmt3a, Ccdc163, Hdac7,
Pcdhga6, Pim1, Nrg3, Htr2a, Oprl1, Prr7, Slc8a2, Raver2

Gene list: Locuses With Decreased DNA Methylation In Frontal Lobe Of AD Vs Control GSE72778
Study: GSE72778
